CRCGN013_HEPG2_24H:J02
Homo sapiens, Harmonizome dataset Carcinogenome Chemical Perturbation Carcinogenicity Signatures

3,3'-dimethoxybenzidine.2hcl 20.1 um perturbation at 24 h in HEPG2 (Carcinogenome)

Set type: small molecule perturbation
Association: gene-small molecule perturbation associations by differential expression of gene following small molecule perturbation
Measurement: gene expression by L1000 assay

Increased expression (35):
SSBP2, LCN2, NR1H2, MYLK, CHMP6, CCNA1, EPHB2, LAGE3, CXCR4, GPER1, CIAO3, MLLT11, SFTPB, ADRB2, NOTCH1, RRS1, CBR3, TCTA, SLC27A3, LHX1, NUDT9, IKZF1, MECR, MAPKAPK5, CYCS,
NDUFAF1, RPL39L, CEP57, GPT, AGL, TREM1, DHDDS, LRP10, NFATC4, MMP1

Decreased expression (23):
TLCD3A LDHD C2CD5 PPP2R5E GNAS CCP110 NCK1 CCNB2 ISOC1 PIK3R4 SLC35F2 CASP7 ABCF1 UGDH EDN1 ERC2 FBXL12 DNTTIP2 TMEM109 IGF2BP2 GLOD4 DOCK1 IARS2
